Organism: Homo sapiens
Source: Harmonizome dataset Tahoe Therapeutics Tahoe 100M Perturbation Atlas
Set type: drug perturbation
Association: gene-drug perturbation associations by differential expression of gene following drug perturbation
Measurement: gene expression by RNA-seq

Increased expression (100):
CCL2, FTH1, RPS2, ARL6IP1, HSP90AB1, ASPH, TOP2A, CENPF, TPM3, BHLHE40, TLN1, NPM1, FLNA, PPP1R15A, AP2B1, RPS6, CALM2, ANLN, MKI67, EIF4H, RPL4, SERPINE1, RND3, CADM1, YWHAQ,
PTMA, NFE2L1, CXCL3, MDM2, PALS2, HSPA8, PRR13, VIM, SRRM1, TUBA1B, RSL1D1, GDF15, UBE2C, PRRC2C, EEF1A1, HMGB2, HDGF, BZW1, YWHAE, PGAM4, CAVIN1, DNAJC2, DPYSL3, HADHA, TMEM39A,
SSR3, RPL26, RPS7, ARF1, H1-4, YME1L1, VPS53, PTPN1, TPX2, FSTL1, NAP1L1, HNRNPA1, SRP14, TMF1, CHD1, PRC1, LRRFIP2, MKNK2, NARS1, DYRK1A, ST13, PLAUR, SRP54, DSTN, HSPG2,
YKT6, PLK2, TNS1, BRD4, RACK1, BUB3, OAS3, RPL18, ARPP19, AXL, CD68, TMA7, EEF1G, NUDT21, UBE2S, DCAF7, CEBPD, SEC63, INSIG1, NCBP3, PRRC2A, POLR2B, POM121, AKAP12, TPR

Decreased expression (100):
- FTL (ferritin light chain)
- TXNRD1 (thioredoxin reductase 1)
- TMSB10 (thymosin beta 10)
- NDRG1 (N-myc downstream regulated 1)
- EXT1 (exostosin glycosyltransferase 1)
- GPC6 (glypican 6)
- FNDC3B (fibronectin type III domain containing 3B)
- B2M (beta-2-microglobulin)
- RPL35A (ribosomal protein L35a)
- RPL23 (ribosomal protein L23)
- PLOD2 (procollagen-lysine,2-oxoglutarate 5-dioxygenase 2)
- NAMPT (nicotinamide phosphoribosyltransferase)
- GFPT1 (glutamine--fructose-6-phosphate transaminase 1)
- RPLP1 (ribosomal protein lateral stalk subunit P1)
- HLA-B (major histocompatibility complex, class I, B)
- P4HB (prolyl 4-hydroxylase subunit beta)
- PDE4D (phosphodiesterase 4D)
- CD44 (CD44 molecule (IN blood group))
- RNF213 (ring finger protein 213)
- SLC7A11 (solute carrier family 7 member 11)
- GAPDH (glyceraldehyde-3-phosphate dehydrogenase)
- KYNU (kynureninase)
- POTEF (POTE ankyrin domain family member F)
- SOD2 (superoxide dismutase 2)
- HNRNPA2B1 (heterogeneous nuclear ribonucleoprotein A2/B1)
- MX1 (MX dynamin like GTPase 1)
- RIGI (RNA sensor RIG-I)
- CSF1 (colony stimulating factor 1)
- HSPA5 (heat shock protein family A (Hsp70) member 5)
- RPS19 (ribosomal protein S19)
- ZSWIM6 (zinc finger SWIM-type containing 6)
- ADAM9 (ADAM metallopeptidase domain 9)
- IMMP2L (inner mitochondrial membrane peptidase subunit 2)
- OSMR (oncostatin M receptor)
- DDX1 (DEAD-box helicase 1)
- GLIS3 (GLIS family zinc finger 3)
- PKM (pyruvate kinase M1/2)
- MORF4L2 (mortality factor 4 like 2)
- RPS20 (ribosomal protein S20)
- NRP2 (neuropilin 2)
- GARS1 (glycyl-tRNA synthetase 1)
- RPS4X (ribosomal protein S4 X-linked)
- RAB2A (RAB2A, member RAS oncogene family)
- IGFBP3 (insulin like growth factor binding protein 3)
- ZBTB20 (zinc finger and BTB domain containing 20)
- KPNB1 (karyopherin subunit beta 1)
- PDIA3 (protein disulfide isomerase family A member 3)
- YWHAZ (tyrosine 3-monooxygenase/tryptophan 5-monooxygenase activation protein zeta)
- MKLN1 (muskelin 1)
- ITGB1 (integrin subunit beta 1)
- MT2A (metallothionein 2A)
- RPL19 (ribosomal protein L19)
- MAP1B (microtubule associated protein 1B)
- HIBADH (3-hydroxyisobutyrate dehydrogenase)
- VPS13B (vacuolar protein sorting 13 homolog B)
- IARS1 (isoleucyl-tRNA synthetase 1)
- PLIN2 (perilipin 2)
- RPS13 (ribosomal protein S13)
- CALD1 (caldesmon 1)
- VCL (vinculin)
- CXCL8 (C-X-C motif chemokine ligand 8)
- HSP90B1 (heat shock protein 90 beta family member 1)
- MBNL2 (muscleblind like splicing regulator 2)
- RPS24 (ribosomal protein S24)
- CYB5R3 (cytochrome b5 reductase 3)
- NRIP1 (nuclear receptor interacting protein 1)
- BIRC3 (baculoviral IAP repeat containing 3)
- FRMD4A (FERM domain containing 4A)
- MGST1 (microsomal glutathione S-transferase 1)
- EIF4G2 (eukaryotic translation initiation factor 4 gamma 2)
- CDCP1 (CUB domain containing protein 1)
- CALU (calumenin)
- CA12 (carbonic anhydrase 12)
- GPRC5A (G protein-coupled receptor class C group 5 member A)
- MSR1 (macrophage scavenger receptor 1)
- TUSC3 (tumor suppressor candidate 3)
- MYOF (myoferlin)
- SAA2 (serum amyloid A2)
- IGF2BP3 (insulin like growth factor 2 mRNA binding protein 3)
- ABL2 (ABL proto-oncogene 2, non-receptor tyrosine kinase)
- NFIB (nuclear factor I B)
- SPDYA (speedy/RINGO cell cycle regulator family member A)
- RPL31 (ribosomal protein L31)
- UBE2H (ubiquitin conjugating enzyme E2 H)
- SEPTIN7 (septin 7)
- EPS8 (EGFR pathway substrate 8, signaling adaptor)
- ANKRD17 (ankyrin repeat domain 17)
- RPL34 (ribosomal protein L34)
- UBC (ubiquitin C)
- IFI16 (interferon gamma inducible protein 16)
- SLC39A14 (solute carrier family 39 member 14)
- SKAP2 (src kinase associated phosphoprotein 2)
- ZNF207 (zinc finger protein 207)
- HSPD1 (heat shock protein family D (Hsp60) member 1)
- IFITM3 (interferon induced transmembrane protein 3)
- COG5 (component of oligomeric golgi complex 5)
- IFIH1 (interferon induced with helicase C domain 1)
- EIF2AK2 (eukaryotic translation initiation factor 2 alpha kinase 2)
- TSHZ2 (teashirt zinc finger homeobox 2)
- CADPS2 (calcium dependent secretion activator 2)

Gene set: Epirubicin (hydrochloride)_A498
Epirubicin (hydrochloride) perturbation in A498 cell line (Tahoe Therapeutics)
